# CPC006 SKMEL1 6H-ct-200783-10.0

Organism: Homo sapiens
Source: Enrichr library LINCS L1000 Chem Pert
Set type: genes differentially expressed after treatment with a drug or compound
Resource: https://clue.io/

Up-regulated or higher (78):
ACOX3, ADCY2, AMACR, APOOL, ARHGAP26, ASRGL1, AURKB, BAIAP3, BRD3OS, BSPRY, C5, CAP2, CASKIN2, CAT, CD58, CD84, CDC45, CDC5L, CETN2, CLCC1, CLCNKB, CORO1A, CRYGC, DICER1, DMAC2,
DNAH3, DTNA, EDNRB, EPHX2, ETV2, FAM184A, FBXL6, GBE1, HAVCR1, HEMK1, HFE, HSP90B1, HSPH1, ITGB3, KCND3, KCNMA1, KCTD5, MAIP1, MARS1, MELK, METTL4, MNAT1, NPEPL1, NQO2, NREP,
PHGDH, PLXNA1, POLD4, PPP1R14B, PRB1, PRX, PTK2B, PTMA, PUDP, RBM15B, REEP4, RGS5, RPA1, RPAP1, RREB1, SBSPON, SERPINB13, SIKE1, SLC22A1, SPINK2, SQOR, SSTR3, STAMBP, TOMM70, VIPAS39,
WASHC4, ZNF329, ZNF813

Down-regulated or lower (49):
- ACBD3 (acyl-CoA binding domain containing 3)
- ALOX5AP (arachidonate 5-lipoxygenase activating protein)
- AOX1 (aldehyde oxidase 1)
- APOC4 (apolipoprotein C4)
- ASF1B (anti-silencing function 1B histone chaperone)
- ASGR2 (asialoglycoprotein receptor 2)
- ATF5 (activating transcription factor 5)
- ATP2B3 (ATPase plasma membrane Ca2+ transporting 3)
- B4GALT7 (beta-1,4-galactosyltransferase 7)
- BAD (BCL2 associated agonist of cell death)
- BATF (basic leucine zipper ATF-like transcription factor)
- BRCA2 (BRCA2 DNA repair associated)
- CAPN10 (calpain 10)
- CAPN9 (calpain 9)
- CCN1 (cellular communication network factor 1)
- COPS7B (COP9 signalosome subunit 7B)
- COPS8 (COP9 signalosome subunit 8)
- CRHR2 (corticotropin releasing hormone receptor 2)
- CRTAP (cartilage associated protein)
- CTSD (cathepsin D)
- DCAF6 (DDB1 and CUL4 associated factor 6)
- DCAF8 (DDB1 and CUL4 associated factor 8)
- DSG2 (desmoglein 2)
- GM2A (ganglioside GM2 activator)
- HTR5A (5-hydroxytryptamine receptor 5A)
- ID3 (inhibitor of DNA binding 3)
- ID4 (inhibitor of DNA binding 4)
- IPO9 (importin 9)
- ITGB4 (integrin subunit beta 4)
- KRT5 (keratin 5)
- LYRM1 (LYR motif containing 1)
- MAPKAPK2 (MAPK activated protein kinase 2)
- NALF2 (NALCN channel auxiliary factor 2)
- NMT1 (N-myristoyltransferase 1)
- NRG1 (neuregulin 1)
- NRP1 (neuropilin 1)
- NUDT21 (nudix hydrolase 21)
- NUS1P3 (NUS1 pseudogene 3)
- PGRMC1 (progesterone receptor membrane component 1)
- PTPRJ (protein tyrosine phosphatase receptor type J)
- RECK (reversion inducing cysteine rich protein with kazal motifs)
- TBC1D31 (TBC1 domain family member 31)
- TGFBR2 (transforming growth factor beta receptor 2)
- TMEM106C (transmembrane protein 106C)
- UCP3 (uncoupling protein 3)
- ULK2 (unc-51 like autophagy activating kinase 2)
- ZNF821 (zinc finger protein 821)
- ZNF83 (zinc finger protein 83)
- ZNF862 (zinc finger protein 862)
